Organism: Homo sapiens
Source: Enrichr library LINCS L1000 Chem Pert
Set type: genes differentially expressed after treatment with a drug or compound
Resource: https://clue.io/

Up-regulated or higher (35):
AKIRIN2-AS1, DKK3, BAIAP3, WASHC3, CEP170, TGFB3, CEP57, CEND1, AKR1A1, CMC2, APC2, TAF6, ST6GAL1, HTR2C, HAVCR1, CYP2A7, NOTCH2, BTD, KIF5C, ITGA2, LST1, RAB3GAP2, DOCK6, GPI, NOS2,
PAIP1, NPAS2, BCKDK, TCF12, NR4A3, CILP, KLHL26, TBC1D1, DCHS2, DTNA

Down-regulated or lower (65):
ABCA2, ABHD2, AKR1C1, ALOX5AP, ALX4, AP1M2, API5, ASIC2, CACNA1I, CARD10, CASP3, CCL5, CCR9, CDHR1, CEACAM5, CENPC, CENPM, CHIC2, CHL1, CHN2, CIB2, CLXN, CORO1A, CTSD, DAPK1,
DOCK6, DYNC2LI1, EGFR, EHMT1, EML3, EML4, EPS8, GABRR2, GRB10, HAS1, HFE, HNRNPH2, HOXD10, ITGB3, KIAA0753, KIF14, KXD1, MELK, MNAT1, NNT, NPBWR2, NPRL2, NR2F6, NUSAP1, OXCT1,
PCM1, PMPCA, PNLIPRP2, PTK2B, RARB, RFC2, RFX5, SMNDC1, SNHG20, SOX11, SPAG7, ST3GAL6, STAT5B, STUB1, TNFRSF4

Gene list: CPC014 HT29 6H-e3380-10.0
